Organism: Homo sapiens
Source: Harmonizome dataset NIBR DRUG-seq U2OS MoA Box Gene Expression Profiles
Set type: drug perturbation
Association: gene-drug perturbation associations by differential expression of gene following drug perturbation
Measurement: gene expression by RNA-seq

Increased expression (68):
- RPL37 (ribosomal protein L37)
- RPLP1 (ribosomal protein lateral stalk subunit P1)
- C19orf33 (chromosome 19 open reading frame 33)
- RPL38 (ribosomal protein L38)
- RPS27 (ribosomal protein S27)
- MZT2A (mitotic spindle organizing protein 2A)
- RPL18A (ribosomal protein L18a)
- RPS29 (ribosomal protein S29)
- GPX4 (glutathione peroxidase 4)
- RPS21 (ribosomal protein S21)
- MZT2B (mitotic spindle organizing protein 2B)
- OST4 (oligosaccharyltransferase complex subunit 4, non-catalytic)
- RPL37A (ribosomal protein L37a)
- RPL28 (ribosomal protein L28)
- RPS15 (ribosomal protein S15)
- FAU (FAU ubiquitin like and ribosomal protein S30 fusion)
- COX6B1 (cytochrome c oxidase subunit 6B1)
- LAGE3 (L antigen family member 3)
- S100A6 (S100 calcium binding protein A6)
- RPS14 (ribosomal protein S14)
- TMSB10 (thymosin beta 10)
- POLR2L (RNA polymerase II, I and III subunit L)
- GUK1 (guanylate kinase 1)
- RPL36 (ribosomal protein L36)
- MRPL13 (mitochondrial ribosomal protein L13)
- UQCR11 (ubiquinol-cytochrome c reductase, complex III subunit XI)
- RPS10 (ribosomal protein S10)
- ZNHIT1 (zinc finger HIT-type containing 1)
- COX6A1 (cytochrome c oxidase subunit 6A1)
- SELENOM (selenoprotein M)
- LAMTOR4 (late endosomal/lysosomal adaptor, MAPK and MTOR activator 4)
- RPLP2 (ribosomal protein lateral stalk subunit P2)
- SERF2 (small EDRK-rich factor 2)
- SCD (stearoyl-CoA desaturase)
- ERG28 (ergosterol biosynthesis 28 homolog)
- GSTP1 (glutathione S-transferase pi 1)
- RPS3 (ribosomal protein S3)
- RPL31 (ribosomal protein L31)
- RPL13A (ribosomal protein L13a)
- ROMO1 (reactive oxygen species modulator 1)
- BLOC1S1 (biogenesis of lysosomal organelles complex 1 subunit 1)
- RPL18 (ribosomal protein L18)
- TMEM258 (transmembrane protein 258)
- RPL32 (ribosomal protein L32)
- UXT (ubiquitously expressed prefoldin like chaperone)
- RPL15 (ribosomal protein L15)
- RPL41 (ribosomal protein L41)
- UBC (ubiquitin C)
- GOLGA7B (golgin A7 family member B)
- FKBP2 (FKBP prolyl isomerase 2)
- TNNI3 (troponin I3, cardiac type)
- ATP6V0B (ATPase H+ transporting V0 subunit b)
- RPS5 (ribosomal protein S5)
- CARHSP1 (calcium regulated heat stable protein 1)
- RPS15A (ribosomal protein S15a)
- FTL (ferritin light chain)
- NDUFA3 (NADH:ubiquinone oxidoreductase subunit A3)
- SERPINA6 (serpin family A member 6)
- FES (FES proto-oncogene, tyrosine kinase)
- SSR4 (signal sequence receptor subunit 4)
- COX8A (cytochrome c oxidase subunit 8A)
- FDFT1 (farnesyl-diphosphate farnesyltransferase 1)
- BUB1B-PAK6 (BUB1B-PAK6 readthrough)
- RPL19 (ribosomal protein L19)
- NUDT22 (nudix hydrolase 22)
- RPL35A (ribosomal protein L35a)
- ASAH1 (N-acylsphingosine amidohydrolase 1)
- UQCR10 (ubiquinol-cytochrome c reductase, complex III subunit X)

Decreased expression (24):
- MYL6 (myosin light chain 6)
- COTL1 (coactosin like F-actin binding protein 1)
- SLC25A21 (solute carrier family 25 member 21)
- DNAJC5 (DnaJ heat shock protein family (Hsp40) member C5)
- MCM3 (minichromosome maintenance complex component 3)
- KPNB1 (karyopherin subunit beta 1)
- NFKBIA (NFKB inhibitor alpha)
- HNRNPAB (heterogeneous nuclear ribonucleoprotein A/B)
- DDX56 (DEAD-box helicase 56)
- RRM2 (ribonucleotide reductase regulatory subunit M2)
- EIF2S1 (eukaryotic translation initiation factor 2 subunit alpha)
- CDC20 (cell division cycle 20)
- RBFA (ribosome binding factor A)
- TOR1B (torsin family 1 member B)
- CDKN3 (cyclin dependent kinase inhibitor 3)
- HNRNPA2B1 (heterogeneous nuclear ribonucleoprotein A2/B1)
- EIF3B (eukaryotic translation initiation factor 3 subunit B)
- PRPF19 (pre-mRNA processing factor 19)
- MYEOV (myeloma overexpressed)
- PGK1 (phosphoglycerate kinase 1)
- RAN (RAN, member RAS oncogene family)
- PTMA (prothymosin alpha)
- NOP56 (NOP56 ribonucleoprotein)
- SOWAHC (sosondowah ankyrin repeat domain family member C)

Gene set: BE-46-FY47_10uM
Dose=10uM, N-Desmethylclozapine, Dopamine D2 Receptor Partial Agonists;Dopamine D3 Partial Agonists;Muscarinic M1 Agonists;5-HT2A Inverse Agonists targeting CHRM1, DRD2, DRD3, HTR2A (Novartis, 135409468)
Link: https://pubchem.ncbi.nlm.nih.gov/compound/135409468
